FOXP2
Homo sapiens, Harmonizome dataset LINCS L1000 CMAP CRISPR Knockout Consensus Signatures

forkhead box P2. This gene encodes a member of the forkhead/winged-helix (FOX) family of transcription factors. It is expressed in fetal and adult brain as well as in several other organs such as the lung and gut. The protein product contains a FOX DNA-binding domain and a large polyglutamine tract and is an evolutionarily conserved transcription factor, which may bind directly to approximately 300 to 400 gene promoters in the human genome to regulate the expression of a variety of genes. This gene is required for proper development of speech and language regions of the brain during embryogenesis, and may be involved in a variety of biological pathways and cascades that may ultimately influence language development. Mutations in this gene cause speech-language disorder 1 (SPCH1), also known as autosomal dominant speech and language disorder with orofacial dyspraxia. Multiple alternative transcripts encoding different isoforms have been identified in this gene.[provided by RefSeq, Feb 2010] (NCBI Entrez Gene Database, 93986)

Link: https://ncbi.nlm.nih.gov/gene/93986
Set type: gene perturbation
Association: gene-gene associations by differential expression of gene A following perturbation of gene B
Measurement: gene expression by L1000 assay

Increased expression (249):
OLFM4, RPS4Y1, ID1, MSLN, CSGALNACT1, SLPI, CRISP3, PI3, ID3, JCHAIN, ADIRF, CASP10, KRT13, S100A8, RRS1, S100A9, NSDHL, TBC1D31, KLK11, FGFR3, FGG, KIF20A, LCN2, CETN2, FAM171A1,
ACP3, MUC16, MAL, KRT15, NMU, LPAR6, RARRES1, IGFBP5, REG1A, MAGEA3, ODC1, LGR5, PLCB4, TMSB15A, MUC4, KAZN, SFRP1, HAT1, SYBU, AQP1, MT1X, CLGN, SELENBP1, PENK, LRRC17,
EPHB2, EIF1AY, SPARC, ADD3, DERA, ZNF185, CEACAM7, MDK, GTF3A, RFC3, APOLD1, H1-10, VTCN1, TRIM29, TACSTD2, IVNS1ABP, TSPAN4, CDC45, PCK1, PMEPA1, AMD1, ZBTB16, HMGB1, MYBL1, POLE2,
ANPEP, CYTL1, ARG2, OXA1L, DUOX2, ACKR3, ICAM2, SLC4A4, COL6A2, MT1E, CRNN, REG3A, KLF5, SOX17, RIPK4, MEIS1, HAUS7, FZD6, PGD, NXT1, MT1G, EYA2, NPY, KLK10, NEK2,
CDH6, UCHL1, GABRE, TFPI2, PELI2, TM4SF1, ARID4B, TPPP3, MNS1, CRIP2, GINS1, MLF1, SERPINB6, REG1B, EXOSC8, KLK3, AQP3, IFITM1, LDLRAD4, FUS, MECOM, LAMC1, PBK, ZNF217, PTGER2,
CHMP6, DDAH2, SRGN, ELF3, KLK2, GPD1L, FASN, DEFA6, DKC1, MT1F, H2AZ2, CFI, KDM5D, SNCAIP, ZDHHC11, GABRP, SPRR1B, DACH1, SRSF4, CP, CDKN2C, RCBTB2, PTPRK, COL18A1, LEPR,
MME, NFIB, SMAD6, ID4, MTERF3, ESD, FABP6, BIRC3, LSM6, NPY1R, POLR2L, RNF144A, CLDN5, LDOC1, MAGEA12, KRT16, DSCC1, ATP5MC2, HMGCS1, IDH2, MUC1, PDLIM2, HMGN2, ANGPTL2, EMD,
MAB21L2, TJP3, PXMP2, NR2F1, LRIG1, TGFB1I1, MTHFD1, TGM2, SPC25, TBL1X, SNRPB, FABP1, MT1M, ZMYM2, PANK2, GNG11, CLIC5, KPNA3, TRMT5, BIRC5, CBX7, NPR1, DPEP1, POLD2, KIF15,
FOLH1B, HGSNAT, E2F2, NNMT, ZBTB18, SLCO3A1, PCNA, COL14A1, ZNF532, KIF23, AGTR1, NSD2, NR2F2, PITX1, CDKN1B, UBE2C, IMPA2, MOK, BANK1, RAD51AP1, ESPL1, SLC3A1, TMEM231, FBXO5, SLURP1,
APOB, CD320, DCHS1, GNAS, CHKB, KLK8, RFNG, MDFIC, EXO1, SOX11, UBL4A, NETO2, GARS1, MPZL2, TCIM, MEOX1, TASP1, SMAGP, NUDT1, KDM1A, SUCLA2, SLC14A1, MSX1, SPRR1A

Decreased expression (250):
SRC, AMIGO2, CA2, STK10, PEG3, XIC, HACD3, IFI27, SCGB2A2, ISG15, CLEC2B, RHOBTB3, DKK1, PTGIS, DUSP5, LGALS3BP, GATA6, MBL2, IFIT1, SLC38A1, THBS2, NRCAM, GBP2, CXCR4, ZKSCAN1,
CX3CR1, RTN2, AP1S2, ADM, OAS1, IFI6, GATM, RNF128, PHACTR2, MAP7, CADM1, IFI44L, MCTP1, FBP1, IFIT3, TGFBR3, PDE4DIP, ZMAT3, OAS2, SPINK2, CTSC, CXCL9, CD164, HPGD, STK26,
BST2, DSE, CXCL10, MAN2A1, BSG, LCP1, GRN, RUNX1, TNFAIP3, NPTN, IRAG2, NDRG1, LGALS8, SULT1C2, SRPX, PLAAT3, HNMT, BLNK, IRF8, GPR137B, HMGCS2, PIEZO2, SPINK1, ABCA8, SELENOP,
DUSP2, RABGAP1L, CPD, EGR2, DHRS2, TOX3, CDKN1A, ERMP1, GCH1, TCTA, IKZF1, HERC5, REEP1, PTBP3, SHTN1, CTSA, FAM3C, TXNDC9, PBX3, MARCHF3, GADD45A, CD52, NAV3, TYMP, SPTBN1,
APOD, SNX10, ARAP2, MACF1, SCARB2, EFHD1, CHRNA1, ABCG1, OFD1, GPC3, CD8A, IL1A, CST7, IFI35, TTC39A, TLR4, XAF1, MIR22HG, ATP6V1D, TBC1D8, HAL, ITPRID2, IGSF3, CRK, RAB14,
IRF9, KLF9, ENPP1, LYST, MX1, ZBTB38, PLXNC1, GASK1B, FAM30A, WSB1, SERINC1, IFIT2, CGA, TPD52, TENT5A, EVI2A, SPR, LHFPL2, PLPP2, B4GALT1, LPXN, TUBB2A, CTSH, LAMP3, AKAP12,
ANXA10, AIM2, DCN, ZNF91, MVP, RHOB, CHGB, GNA14, MBOAT7, RAI14, GOLGA8A, PON3, CST3, ADAM28, ZNF589, RAB8B, EPB41L3, CTSZ, TXNIP, HSPA2, CYP27B1, SKAP2, TNFSF4, MAPKAPK2, GZMA,
RBM34, SERPINA3, PTPN7, DIPK1A, SLC18A1, RAB9A, IKBKE, SLAMF7, ALOX5AP, CHI3L2, CERS6, MFAP3L, VLDLR, TPM4, DST, PTHLH, GUCY2C, HOXA5, TRIM22, MCL1, RORA, ANKRD12, PDP1, BBX, SOWAHC,
POPDC3, IL6, SYNE1, QSOX1, CCL19, CHMP5, SCAF11, HSPA5, DMTF1, GNS, P4HA2, FLT3, BIK, MYRF, HSPB8, FMO5, C3orf52, DRAM1, CCL5, TDO2, GSK3B, CXCL11, UGCG, GZMK, CAMK2N1,
STX7, ABCA6, ARHGEF3, ANKRD10, CPVL, SLC7A11, NPC1, PARP12, DCLK1, RAB11FIP2, STX3, FRS2, ATP6V1C1, EMX2, CD84, COQ10B, SCGB1D2, TMEM45A, FLNB, VPS4B, CCL8, WDR1, ABHD4, CILP, CA12
